CPC014 HEPG2 6H-s1053-10.0
Homo sapiens, Enrichr library LINCS L1000 Chem Pert

Set type: genes differentially expressed after treatment with a drug or compound
Resource: https://clue.io/

Up-regulated or higher (162):
EID1, PSG3, IER3, COQ6, P2RY14, LRP3, ZNHIT6, TMEM230, CES2, CPNE6, KCNA3, CAST, ABR, TAPBPL, CMAS, LEPR, ENPP1, CMPK1, HLA-DRA, ACTL6B, AKAP13, ACO2, IDH3A, TGM2, KHDRBS1,
CHML, CHM, TBC1D1, C5, VEGFA, CLCNKB, AP1S1, ZNF783, ITGB1BP2, NUSAP1, P2RY2, GZMK, ZNF355P, APAF1, NPAS2, MARS1, ZBTB24, RASGRP2, MSX1, OPRM1, LASP1, POGLUT2, ITPK1, CEP76, CDKL3,
CPD, IGSF3, PHC1, TMED5, IGF2R, KLHL26, MRPL24, ITGBL1, TOX, CLEC16A, IL22RA1, IGHMBP2, SIGLEC8, HSPA1L, RAB3GAP1, TFCP2, SNX6, DDX27, HGD, ARHGAP33, CDC14B, CDKN2D, HDGFL3, NEU2, ALG8,
ATN1, ART3, ARHGAP19, KBTBD11, TIMP3, PPP2R5D, PPIA, ALPG, TRPM3, PRPF18, NAV2, ZNF821, BRD3OS, GJB3, TMEM8B, PPFIBP2, TAF1D, ATP8B2, PATJ, HES1, ADSL, MTCL1, BCAP29, CHRD, ITGA2B,
DIMT1, PDIA5, IGFALS, RNF34, CYLD, DHX38, GNRHR, HADHA, ABI2, NR3C1, SPICE1, IGF1R, NR0B2, ARHGAP22, TAF6, CDC42EP1, PCGF1, PLXNB2, ALDH4A1, WWOX, TCP11L1, JAK3, IFFO1, ATP6V0A1, AKT1,
PTPRB, APMAP, HYAL4, CCNC, HUS1, NPAS1, LTBP4, RBCK1, CD93, ITGA7, HBB, ETAA1, SYTL2, AFF1, CASKIN2, ZNHIT2, ADGRG1, KDM4A, COCH, RECK, IFT81, PRR14, MAPKAPK2, CAPN9, IMPDH1,
TADA3, FGA, ARID4B, LCN2, CHRNA2, PRPF4, NPR1, ULK2, NR0B1, ARHGAP35, CPNE3, GPRASP3

Down-regulated or lower (65):
- ACO1 (aconitase 1)
- ACTB (actin beta)
- ADRB3 (adrenoceptor beta 3)
- ALOX5AP (arachidonate 5-lipoxygenase activating protein)
- ANO10 (anoctamin 10)
- ANXA11 (annexin A11)
- APEH (acylaminoacyl-peptide hydrolase)
- ARHGAP15 (Rho GTPase activating protein 15)
- ARHGAP25 (Rho GTPase activating protein 25)
- ARID1A (AT-rich interaction domain 1A)
- ASIC2 (acid sensing ion channel subunit 2)
- ATP5MG (ATP synthase membrane subunit g)
- BBS4 (Bardet-Biedl syndrome 4)
- BMP15 (bone morphogenetic protein 15)
- CACNB1 (calcium voltage-gated channel auxiliary subunit beta 1)
- CASP2 (caspase 2)
- CASP3 (caspase 3)
- CDC27 (cell division cycle 27)
- CDK10 (cyclin dependent kinase 10)
- CDK5R1 (cyclin dependent kinase 5 regulatory subunit 1)
- CDK5RAP3 (CDK5 regulatory subunit associated protein 3)
- CHI3L1 (chitinase 3 like 1)
- CISD1 (CDGSH iron sulfur domain 1)
- CNTLN (centlein)
- CPS1 (carbamoyl-phosphate synthase 1)
- CRTAP (cartilage associated protein)
- CXCR3 (C-X-C motif chemokine receptor 3)
- DMTF1 (cyclin D binding myb like transcription factor 1)
- DNAH9 (dynein axonemal heavy chain 9)
- DNAJB5 (DnaJ heat shock protein family (Hsp40) member B5)
- DR1 (down-regulator of transcription 1)
- DYNLL1 (dynein light chain LC8-type 1)
- ECEL1 (endothelin converting enzyme like 1)
- EED (embryonic ectoderm development)
- EML3 (EMAP like 3)
- EXOSC5 (exosome component 5)
- FAM149B1 (family with sequence similarity 149 member B1)
- FBXW7 (F-box and WD repeat domain containing 7)
- FKBP4 (FKBP prolyl isomerase 4)
- GGA1 (golgi associated, gamma adaptin ear containing, ARF binding protein 1)
- GMIP (GEM interacting protein)
- GNPDA1 (glucosamine-6-phosphate deaminase 1)
- GPR135 (G protein-coupled receptor 135)
- HCG4B (HLA complex group 4B)
- HFE (homeostatic iron regulator)
- IGFBP1 (insulin like growth factor binding protein 1)
- IGFBP2 (insulin like growth factor binding protein 2)
- KLHL21 (kelch like family member 21)
- MBOAT7 (membrane bound acylglycerophosphatidylinositol O-acyltransferase MBOAT7)
- NFE2L2 (NFE2 like bZIP transcription factor 2)
- NPEPL1 (aminopeptidase like 1)
- OXA1L (OXA1L mitochondrial inner membrane insertase)
- PDIA6 (protein disulfide isomerase family A member 6)
- RAI14 (retinoic acid induced 14)
- RFX5 (regulatory factor X5)
- RNH1 (ribonuclease/angiogenin inhibitor 1)
- RPS6 (ribosomal protein S6)
- RTN2 (reticulon 2)
- SH3BP5 (SH3 domain binding protein 5)
- SINHCAF (SIN3-HDAC complex associated factor)
- SPEN (spen family transcriptional repressor)
- SPTAN1 (spectrin alpha, non-erythrocytic 1)
- STAT3 (signal transducer and activator of transcription 3)
- TSEN2 (tRNA splicing endonuclease subunit 2)
- TXNL4B (thioredoxin like 4B)
